Gene list: 3hr perhexiline
Species: Rattus norvegicus
Database: Enrichr library TG GATES 2020
Set type: genes differentially expressed in rat or human cells and tissues after a compound
Resource: https://toxico.nibiohn.go.jp/english/

Genes (55):
Acp5, Acsm3, Adamts1, Afg1l, Aspa, Aurkb, Bag2, C2h4orf46, Cited2, Cpt1a, Dmac2l, Dyrk2, Efna1, Eif2ak3, Eri2, Esm1, Fan1, Fgf21, Galnt1, Gpatch4, Gpr146, Grtp1, Hsd3b7, Kif20b, Klf10,
Klf2, Laptm4b, Lyst, Map2k6, Mup4l1, Noct, Obp3, Osbpl3, P2rx5, Parp14, Pdcd4, Pnpla3, Poll, Ppargc1b, R3hdm2, Rapgef5, Rsrp1, Secisbp2l, Sema6a, Sgk1, Slc10a2, St6galnac3, Tfrc, Ticam1, Tuba4a,
Twnk, Usp46, Vgll4, Zfp68, Zscan5b
